Gene list: CPC014 MCF7 24H-a2478-10.0
Species: Homo sapiens
Database: Enrichr library LINCS L1000 Chem Pert
Set type: genes differentially expressed after treatment with a drug or compound
Resource: https://clue.io/

Up-regulated or higher (91):
- ABCE1 (ATP binding cassette subfamily E member 1)
- ACAA2 (acetyl-CoA acyltransferase 2)
- ADA (adenosine deaminase)
- ADARB1 (adenosine deaminase RNA specific B1)
- ADH5 (alcohol dehydrogenase 5 (class III), chi polypeptide)
- ANGEL2 (angel homolog 2)
- ANXA2P2 (annexin A2 pseudogene 2)
- ARHGEF18 (Rho/Rac guanine nucleotide exchange factor 18)
- ASAP3 (ArfGAP with SH3 domain, ankyrin repeat and PH domain 3)
- ASF1A (anti-silencing function 1A histone chaperone)
- ATP6V0E1 (ATPase H+ transporting V0 subunit e1)
- BBX (BBX high mobility group box domain containing)
- BMAL1 (basic helix-loop-helix ARNT like 1)
- BNC2 (basonuclin zinc finger protein 2)
- BNIP3 (BCL2 interacting protein 3)
- CAD (carbamoyl-phosphate synthetase 2, aspartate transcarbamylase, and dihydroorotase)
- CALCRL (calcitonin receptor like receptor)
- CALM1 (calmodulin 1)
- CALY (calcyon neuron specific vesicular protein)
- CARD10 (caspase recruitment domain family member 10)
- CASKIN2 (CASK interacting protein 2)
- CASP10 (caspase 10)
- CCDC144A (coiled-coil domain containing 144A)
- CCNA2 (cyclin A2)
- CD40 (CD40 molecule)
- CDC20 (cell division cycle 20)
- CDKN2A (cyclin dependent kinase inhibitor 2A)
- CEBPD (CCAAT enhancer binding protein delta)
- CEP85 (centrosomal protein 85)
- CHN2 (chimerin 2)
- CHRNA2 (cholinergic receptor nicotinic alpha 2 subunit)
- CLN3 (CLN3 lysosomal/endosomal transmembrane protein, battenin)
- CMAS (cytidine monophosphate N-acetylneuraminic acid synthetase)
- COPS7B (COP9 signalosome subunit 7B)
- COPS8 (COP9 signalosome subunit 8)
- CREB1 (cAMP responsive element binding protein 1)
- CRYGB (crystallin gamma B)
- DDX31 (DEAD-box helicase 31)
- DICER1 (dicer 1, ribonuclease III)
- DNAJB4 (DnaJ heat shock protein family (Hsp40) member B4)
- DST (dystonin)
- DUSP22 (dual specificity phosphatase 22)
- EFNB2 (ephrin B2)
- ERGIC3 (ERGIC and golgi 3)
- ETV2 (ETS variant transcription factor 2)
- GHR (growth hormone receptor)
- GNAT1 (G protein subunit alpha transducin 1)
- GOLGA2 (golgin A2)
- GTPBP8 (GTP binding protein 8)
- H2BC8 (H2B clustered histone 8)
- HESX1 (HESX homeobox 1)
- HMOX1 (heme oxygenase 1)
- IDS (iduronate 2-sulfatase)
- IDUA (alpha-L-iduronidase)
- IGFBP1 (insulin like growth factor binding protein 1)
- IL27RA (interleukin 27 receptor subunit alpha)
- KIAA0753 (KIAA0753)
- KLHL26 (kelch like family member 26)
- KLK13 (kallikrein related peptidase 13)
- KNL1 (kinetochore scaffold 1)
- LDB1 (LIM domain binding 1)
- LHX1 (LIM homeobox 1)
- LRTM1 (leucine rich repeat transmembrane protein 1)
- MAP2K4 (mitogen-activated protein kinase kinase 4)
- MLN (motilin)
- MTMR7 (myotubularin related protein 7)
- NAV2 (neuron navigator 2)
- NPHP4 (nephrocystin 4)
- NPM1 (nucleophosmin 1)
- NR2E3 (nuclear receptor subfamily 2 group E member 3)
- NR3C1 (nuclear receptor subfamily 3 group C member 1)
- NRSN2 (neurensin 2)
- NRTN (neurturin)
- NTRK2 (neurotrophic receptor tyrosine kinase 2)
- PECR (peroxisomal trans-2-enoyl-CoA reductase)
- PKP3 (plakophilin 3)
- PLS1 (plastin 1)
- POU5F1B (POU class 5 homeobox 1B)
- PRR14 (proline rich 14)
- RBM8A (RNA binding motif protein 8A)
- RTN3 (reticulon 3)
- SNX6 (sorting nexin 6)
- SYNGR3 (synaptogyrin 3)
- TAF7L (TATA-box binding protein associated factor 7 like)
- TATDN2 (TatD DNase domain containing 2)
- ULK2 (unc-51 like autophagy activating kinase 2)
- USP14 (ubiquitin specific peptidase 14)
- ZNF821 (zinc finger protein 821)
- ZNF83 (zinc finger protein 83)
- ZWILCH (zwilch kinetochore protein)
- ZXDC (ZXD family zinc finger C)

Down-regulated or lower (50):
- DEGS1 (delta 4-desaturase, sphingolipid 1)
- FBXW7 (F-box and WD repeat domain containing 7)
- EHBP1 (EH domain binding protein 1)
- RLBP1 (retinaldehyde binding protein 1)
- HGFAC (HGF activator)
- DNAJC4 (DnaJ heat shock protein family (Hsp40) member C4)
- AMPD2 (adenosine monophosphate deaminase 2)
- ATAD3A (ATPase family AAA domain containing 3A)
- DUSP4 (dual specificity phosphatase 4)
- CXCL1 (C-X-C motif chemokine ligand 1)
- IL1B (interleukin 1 beta)
- ATP6V0D1 (ATPase H+ transporting V0 subunit d1)
- GATA3 (GATA binding protein 3)
- JMJD6 (jumonji domain containing 6, arginine demethylase and lysine hydroxylase)
- COA1 (cytochrome c oxidase assembly factor 1)
- CHEK1 (checkpoint kinase 1)
- ARHGDIB (Rho GDP dissociation inhibitor beta)
- GFI1B (growth factor independent 1B transcriptional repressor)
- TFDP1 (transcription factor Dp-1)
- HMGCS1 (3-hydroxy-3-methylglutaryl-CoA synthase 1)
- ARRB2 (arrestin beta 2)
- ASB1 (ankyrin repeat and SOCS box containing 1)
- STAT5B (signal transducer and activator of transcription 5B)
- DCAF8 (DDB1 and CUL4 associated factor 8)
- CUL4A (cullin 4A)
- ANXA3 (annexin A3)
- FGF18 (fibroblast growth factor 18)
- CD40 (CD40 molecule)
- DYNLL1 (dynein light chain LC8-type 1)
- GUCY1A2 (guanylate cyclase 1 soluble subunit alpha 2)
- ADAM5 (ADAM metallopeptidase domain 5 (pseudogene))
- ANKRD36BP2 (ankyrin repeat domain 36B pseudogene 2)
- ERG (ETS transcription factor ERG)
- CDC14A (cell division cycle 14A)
- TGFBR2 (transforming growth factor beta receptor 2)
- MYL9 (myosin light chain 9)
- ZC2HC1C (zinc finger C2HC-type containing 1C)
- CYP2D6 (cytochrome P450 family 2 subfamily D member 6 (gene/pseudogene))
- DAXX (death domain associated protein)
- LAGE3 (L antigen family member 3)
- CYP2J2 (cytochrome P450 family 2 subfamily J member 2)
- CHD7 (chromodomain helicase DNA binding protein 7)
- RETSAT (retinol saturase)
- AMPD1 (adenosine monophosphate deaminase 1)
- ADCY1 (adenylate cyclase 1)
- NALF2 (NALCN channel auxiliary factor 2)
- FCAR (Fc alpha receptor)
- ACTB (actin beta)
- CYP51A1 (cytochrome P450 family 51 subfamily A member 1)
- CNTLN (centlein)
